Bimiralisib_KATO III
Homo sapiens, Harmonizome dataset Tahoe Therapeutics Tahoe 100M Perturbation Atlas

Bimiralisib perturbation in KATO III cell line (Tahoe Therapeutics)

Set type: drug perturbation
Association: gene-drug perturbation associations by differential expression of gene following drug perturbation
Measurement: gene expression by RNA-seq

Increased expression (100):
LMO7, HSPA5, B2M, RPS6, FTL, DSPP, TPT1, EIF1, TMC5, GFPT1, RPS12, MACC1, IFI6, EXT1, PTPRK, GAPDH, AKAP9, LCN2, GOLGB1, EZR, MBNL2, FNDC3B, TXNIP, RPS8, MYOF,
RPL23, HSP90B1, HSP90AB1, RPS25, GCLC, GOLGA4, RPL26, LOC102724023, KLF6, NUPR1, VMP1, SQSTM1, ATF5, PPP1R15A, RPS19, IFI27, RPS3, ZBTB20, TNFRSF21, SP100, GULP1, MYO1E, STAT1, RPS2, TXNRD1,
TJP1, RPL19, ATXN1, GDA, NFAT5, AKAP13, LURAP1L, LRRTM4, DSTN, PCSK5, BPTF, NEDD4L, RPS29, CTNNA1, TMEM45B, RPS27, ZSWIM6, NFE2L2, S100P, ANKRD12, SIK3, SOS1, RPL21, RPL37A, RPL18,
ANXA1, RPS17, SPTBN1, CDK13, RPL28, ALCAM, CALM2, NFE2L1, PRKN, MX2, CLDN4, CADPS2, RPS27A, MACROD2, ASTN2, CTNND1, UBE2H, MYADM, BCAS3, SAMD9, BAIAP2L1, RPL7A, XAF1, EIF2AK2, JUN

Decreased expression (100):
NPSR1, FGFR2, GMDS, CEMIP, HSD17B12, POTEF, FLNB, CTNNB1, FAT1, MAML2, ITGA6, CEACAM6, SCD, CEACAM5, S100A6, TNIK, KRT8, TMSB10, KRT18, EHBP1, ACACA, PTMA, ANLN, SLC2A1, ANO1,
ITGB4, ACTN4, HMGCS1, ATP1B1, H1-0, PKM, TMEM123, CD46, PRKCA, INSIG1, ACSS2, ANXA2, SAMD12, WDR45B, FDFT1, DLG1, KRT7, LYZ, S100A10, AUTS2, PHLDA1, EMP1, HNRNPA2B1, TRPS1, FASN,
ATF7IP2, SMC4, TANC1, PTPRN2, SREBF2, LOC112694756, ACSL3, RNF43, HMGA1, TFRC, KLK10, MSI2, TBL1XR1, ABCC3, MECOM, CLDN7, CBX3, ACSL1, ECT2, PPARG, ADAM9, PGK1, CEACAM1, LRCH1, SPINT2,
TNS4, ACSL4, POLA1, SLC6A14, EHF, NFIA, BCL2L1, PRKDC, NCOR2, ATP1A4, SULF2, FDPS, ASAP2, TMPRSS4, DENND1A, SHB, TMBIM1, TRAK1, NEK6, TPM4, CCND1, MTHFD1L, EEPD1, MSMO1, LPIN1
